Lps-Induced Changes Phraryngeal Epithelial GSE132019 1
Homo sapiens, Enrichr library RNAseq Automatic GEO Signatures Human

Study: GSE132019
Set type: genes differentially expressed between conditions of a GEO RNA-seq study

Up-regulated or higher (250):
ABC14-864958H18.2, AC010733.5, AC010980.2, AC018892.9, AC133551.1, ACOD1, AD000671.6, AKR1C1, ANKRD20A5P, ANXA8, AP000705.8, ARL14, B3GNT5, BBC3, BDKRB1, BDKRB2, BMP2, BTBD16, BTBD19, BTG2, C10orf105, C10orf55, C11orf96, C8orf44-SGK3, CAMK1G,
CCDC71L, CCL20, CCL4, CCL5, CD300E, CD40, CD83, CDH5, CDKN1A, CEBPD, CH17-431G21.1, CHRND, CLCF1, CLEC2D, CLUHP3, CLVS1, CSF1, CSRNP1, CSRP1, CTC-326K19.6, CTD-2192J16.17, CXCL10, CXCL11, CXCL2, CXCL3,
CYLD, CYP21A1P, CYP21A2, DIP2C-AS1, DNAJB6, DRAM1, DUSP1, DUSP16, DYNLT4, EDN2, EGR1, EGR3, EGR4, ELF3, ELOVL7, EN2, EPHA2, EPPK1, EREG, ETS2, FAM222A, FBLN5, FBXO5, FGF19, FOS,
GATA6, GBP2, GBP3, GBP4, GCH1, GFPT2, GIMAP5, GJB2, GOLGA8M, GPATCH2L, GPR37L1, GRIN2A, HCG4P11, HELB, HFM1, HGFAC, HIVEP1, HLA-V, HMGB2P1, HMGCS1, HNF1B, HSD3BP5, ICAM1, ICAM4, ICOSLG,
IER2, IFNAR2, IFNGR2, IFNL1, IFNL2, IGFL1P1, IL10RA, IL16, IL17C, IL1B, IL1R2, IL20, IL36G, INO80B-WBP1, IQSEC3, IRF1, IRF6, ISLR, ITPKC, JUN, JUNB, KBTBD7, KCNK5, KDM6B, KDM7A,
KLF3, KRT6B, LIF, LMOD1, LTC4S, MAF, MAFF, MAP3K8, MARCKSL1, MCL1, MCRIP2P1, MFSD2A, MIR9-1HG, MRGPRX3, MRGPRX4, MSC, MXD1, NAB1, NCOA7, NDUFB4P11, NFATC1, NFKB1, NFKB2, NFKBIA, NFKBID,
NFKBIE, NFKBIZ, NINJ1, NKX2-8, NKX3-1, NOCT, NOD2, NONOP2, NOS2, NPAP1P3, NPR1, OVOL1, OVOS2P, PARD6B, PGLYRP2, PHKA1P1, PI3, PIGA, PIM1, PLAU, PLCL1, PLK3, PLPP3, PNRC1, PPP1R15A,
PPP1R15B, PRSS22, PTGES3P1, PZP2P, RAP2C, REL, RELB, REPIN1, RHCG, RHOB, RNF19B, RNF223, RP11-325P15.2, RP11-34P13.16, RP11-368J21.3, RP11-404P21.8, RP11-507E23.1, RP11-542C16.2, RP11-589M4.4, RP11-726G1.1, RP11-728K20.1, RP11-7F17.1, RP11-98J23.1, RP3-342P20.2, RPL23AP4,
RPS2P55, SAT1, SDC4, SDCBP, SELE, SERPINA1, SERPINA3, SERPINB1, SFN, SFTPC, SIX5, SLA, SLC30A7, SLC52A3, SLC6A7, SLC7A5P2, SOCS1, SOCS2, SOCS3, SOD2, STARD5, STAT5A, TENT5C, TLR7, TMEM88,
TMPRSS3, TNF, TNFAIP2, TNFAIP3, TNFAIP6, TNFAIP8, TNFSF14, TNXA, TP53TG3F, TRAF1, TRIB1, TRIM10, TRIM31, TRIML2, TSLP, TUBB2A, TULP2, UBASH3A, USP17L7, USP43, XXBAC-BCX105G6.12, ZBTB10, ZC3H12A, ZFP36, ZNF697

Down-regulated or lower (250):
LCK, B4GAT1, E4F1, OTX1, RASSF7, POLR1G, CTD-2135J3.4, ALKBH4, FAM27E3, EME1, EIF1AXP1, SPATA25, RP11-5N19.3, EIF4BP7, IRS1, KCTD6, PDE4B, TMEM121, GNL3LP1, ERN2, DNAJB13, CTB-167G5.6, WNT3A, ENC1, CHAC1,
PSG1, ISL1, CRKL, VPS18, PHF13, DCST1, HEXIM2, DCDC2, GAB3, IER5L, TIGD2, TEX14BP, EGFL8, BRMS1, RP11-45M22.4, SCG2, BORCS6, HAS2, ING2, NOL9, SLC23A1, CXXC5, STC1, DMRT3, RP11-26J3.4,
IQANK1, TUBA4A, NF2, POU4F1, AMD1P3, SMYD4, AC002310.11, THBD, TMSB4XP4, SSH3, RPH3A, RP11-250H24.2, TRIM35, INKA1, RPUSD2, KCNAB1, ANKRD13D, RPUSD1, HOXA11, DYRK2, LOC102724560, ZSCAN26, NKX6-1, ARK2C, CCDC188,
HCN2, NAA80, ZNF48, FOXL2, AUNIP, ZBTB45P1, N4BP1, BRAT1, MCIDAS, SLITRK6, NTNG1, ZIC2, AL513412.1, RPS6KB2, XKR8, FBXL22, PLD6, ZKSCAN4, SNX25P1, COL7A1, THAP7, CH25H, ANKRD36C, KLHL31, HLF,
ZNF324B, RP11-228M15.1, LRFN4, TXNIP, COL16A1, EIF3FP3, CAMKK1, PGP, AC008522.1, ZNF692, FOXQ1, PSMG3, NEDD8-MDP1, CTSF, ABCF3, PCDHAC1, ZNF114, ZNF436, RIPK4, TRIM65, RAB43, HTATSF1P2, SULT1A2, KCTD21, NHLRC1,
CDCA4, FOXA2, KBTBD11, RELL2, ZFTA, OSCP1, PTPRD, CREG2, ZNF709, BLOC1S5-TXNDC5, RGS14, FAM217B, ZNF623, PANK4, CYP27C1, BCS1L, PRDM6, TGIF2-RAB5IF, ATG16L1, ST3GAL1P1, PAQR4, RPL23AP21, ZNF174, CTTNBP2, ZNF792,
CTC-432M15.3, HJURP, ZBTB3, FKBP1B, RP11-618P17.4, H3C8, SH3BP5L, CHURC1-FNTB, CDKN2AIP, SOX7, LLNLR-304A6.2, DPF2, PCDHGA11, THAP11, ESRP2, RP11-603J24.9, DHRS4L1, HOXB6, RP11-613M10.8, LRRN4, ZNF658B, PPP1R3D, NPRL2, IMPG1, ARL4C,
CCDC110, C8orf88, CCR10, FBN2, CPA4, PHF23, MAP6D1, AC024560.3, OSBPL7, RTL10, RP11-162P23.2, RP11-343C2.9, RP11-544M22.13, FOXE1, ICMT, PCDHA5, ID1, CSTF1, ATAD3B, DUSP4, PMS2P10, DDN, PHLDA3, ZFYVE19, TRIB3,
RBM20, ZNF696, LIPT2, ZNF251, RAD9A, TUT1, C6orf136, CASTOR1, F8A1, OXLD1, CATSPERZ, MEF2B, FOXF2, AC068279.3, C15orf62, ZNF205, XKRX, IMP3, ARL4D, CCDC141, HLX, LRRC75B, REST, NKD2, TMEM102,
DOK7, CD160, CCDC197, PRKCQ, RP11-248C1.3, DLX6, CEACAM5, PRDM13, FAM219B, HOXC13, MAB21L1, ZNF232, CCNO, RIN1, CCNF, RIMBP3, SLC2A3, LRIG3, UBL4A, PGBD1, MSTO2P, ARL2-SNX15, HGH1, BAG1, EPN3
